acepromazine
Homo sapiens, DSigDB

Evidence: expression signature from Connectivity Map microarrays

Down in HL60 cells (24):
- N4BP2L2 (NEDD4 binding protein 2 like 2)
- SCP2 (sterol carrier protein 2)
- BZW1 (basic leucine zipper and W2 domains 1)
- NNT (nicotinamide nucleotide transhydrogenase)
- TMEM230 (transmembrane protein 230)
- DDX3X (DEAD-box helicase 3 X-linked)
- LRRD1 (leucine rich repeats and death domain containing 1)
- RAB1A (RAB1A, member RAS oncogene family)
- TMEM135 (transmembrane protein 135)
- RFC5 (replication factor C subunit 5)
- CD164 (CD164 molecule)
- MTO1 (mitochondrial tRNA translation optimization 1)
- RFC3 (replication factor C subunit 3)
- GLUL (glutamate-ammonia ligase)
- PRP4K (pre-mRNA processing factor kinase PRP4K)
- ADAM9 (ADAM metallopeptidase domain 9)
- CYP51A1 (cytochrome P450 family 51 subfamily A member 1)
- TMED2 (transmembrane p24 trafficking protein 2)
- MBNL1 (muscleblind like splicing regulator 1)
- ITGA4 (integrin subunit alpha 4)
- DHCR7 (7-dehydrocholesterol reductase)
- NMD3 (NMD3 ribosome export adaptor)
- MAD1L1 (mitotic arrest deficient 1 like 1)
- PTBP3 (polypyrimidine tract binding protein 3)

Down in MCF7 cells (8):
- ZNF652 (zinc finger protein 652)
- NPIPB3 (nuclear pore complex interacting protein family member B3)
- LOC613037
- NPIPB11 (nuclear pore complex interacting protein family member B11)
- TRMT2B (tRNA methyltransferase 2B)
- NPIPB5 (nuclear pore complex interacting protein family member B5)
- GNL3L (G protein nucleolar 3 like)
- NPIPB4 (nuclear pore complex interacting protein family member B4)

Up in PC3 cells (2):
LINC00273, DENND3
